# CPC014 MCF7 6H-stk249718-10.0

Organism: Homo sapiens
Source: Enrichr library LINCS L1000 Chem Pert
Set type: genes differentially expressed after treatment with a drug or compound
Resource: https://clue.io/

Up-regulated or higher (14):
- HEMK1 (HemK methyltransferase 1, mitochondrial release factors N(5)-glutamine)
- SNHG20 (small nucleolar RNA host gene 20)
- CCDC59 (coiled-coil domain containing 59)
- HOMER2 (homer scaffold protein 2)
- LOX (lysyl oxidase)
- PRR5 (proline rich 5)
- DOCK9 (dedicator of cytokinesis 9)
- CD40 (CD40 molecule)
- FAIM (Fas apoptotic inhibitory molecule)
- JPT2 (Jupiter microtubule associated homolog 2)
- NOX4 (NADPH oxidase 4)
- PPP6R1 (protein phosphatase 6 regulatory subunit 1)
- CAPN10 (calpain 10)
- AKR1C1 (aldo-keto reductase family 1 member C1)

Down-regulated or lower (31):
- BTG3 (BTG anti-proliferation factor 3)
- CD7 (CD7 molecule)
- PGRMC1 (progesterone receptor membrane component 1)
- GNPDA1 (glucosamine-6-phosphate deaminase 1)
- LHCGR (luteinizing hormone/choriogonadotropin receptor)
- ZNF821 (zinc finger protein 821)
- GAR1 (GAR1 ribonucleoprotein)
- NALF2 (NALCN channel auxiliary factor 2)
- FOXN1 (forkhead box N1)
- CISD1 (CDGSH iron sulfur domain 1)
- ESRRA (estrogen related receptor alpha)
- KXD1 (KxDL motif containing 1)
- NRIP3 (nuclear receptor interacting protein 3)
- ARMH3 (armadillo like helical domain containing 3)
- OPLAH (5-oxoprolinase, ATP-hydrolysing)
- ARRB2 (arrestin beta 2)
- TMCO1 (transmembrane and coiled-coil domains 1)
- CASP2 (caspase 2)
- TFDP1 (transcription factor Dp-1)
- ANXA11 (annexin A11)
- KLHL35 (kelch like family member 35)
- DOK4 (docking protein 4)
- CSTF1 (cleavage stimulation factor subunit 1)
- SATB1 (SATB homeobox 1)
- ELAVL1 (ELAV like RNA binding protein 1)
- ASF1A (anti-silencing function 1A histone chaperone)
- DNAI2 (dynein axonemal intermediate chain 2)
- EGFR (epidermal growth factor receptor)
- RFC2 (replication factor C subunit 2)
- IL22RA1 (interleukin 22 receptor subunit alpha 1)
- CIITA (class II major histocompatibility complex transactivator)
